Set: LJP006 MCF10A 3H-A443654-0.37
Species: Homo sapiens
Database: Enrichr library LINCS L1000 Chem Pert
Set type: genes differentially expressed after treatment with a drug or compound
Resource: https://clue.io/

Up-regulated or higher (67):
ACTA2, ADO, ALCAM, ANK3, ANXA6, BEX1, CAV1, CD52, CHI3L1, CNTNAP2, CRIP1, CTSV, DPYSL3, EIF2S3, ENPP2, FABP4, FAM30A, FCER2, FNBP1, FST, GABRP, GATA3, GJA1, GLS, GPC3,
GSTP1, H2BC12, H2BC12L, H2BC4, HACD1, IFI6, IRX5, ISG15, KLHL21, KRT17, KRT19, KRT7, LGALS3, MAOA, MAOB, MOAP1, MYCN, NHERF1, NLRP2, NQO1, PAICS, PAPSS1, PIEZO2, PLPP3, PRDX2,
PRDX4, PTN, RAB33A, RGCC, RGS5, RIOK3, SERPINA3, SLC35A3, SLC39A6, SPINK2, ST6GALNAC2, STC2, STS, TFF1, TMSB15A, TPD52, TSPAN8

Down-regulated or lower (62):
- ALOX5 (arachidonate 5-lipoxygenase)
- AMACR (alpha-methylacyl-CoA racemase)
- APOC1 (apolipoprotein C1)
- ARID4B (AT-rich interaction domain 4B)
- ATXN7 (ataxin 7)
- AXL (AXL receptor tyrosine kinase)
- C2CD2 (C2 calcium dependent domain containing 2)
- CA12 (carbonic anhydrase 12)
- CCNF (cyclin F)
- CD14 (CD14 molecule)
- CDC45 (cell division cycle 45)
- CDKN1A (cyclin dependent kinase inhibitor 1A)
- COL6A2 (collagen type VI alpha 2 chain)
- COTL1 (coactosin like F-actin binding protein 1)
- DACH1 (dachshund family transcription factor 1)
- DDIT4 (DNA damage inducible transcript 4)
- DUSP5 (dual specificity phosphatase 5)
- EED (embryonic ectoderm development)
- EGR1 (early growth response 1)
- EMX2 (empty spiracles homeobox 2)
- EXPH5 (exophilin 5)
- FCER1G (Fc epsilon receptor Ig)
- FCGR2A (Fc gamma receptor IIa)
- FGL2 (fibrinogen like 2)
- FPR1 (formyl peptide receptor 1)
- FZD7 (frizzled class receptor 7)
- GDF15 (growth differentiation factor 15)
- H1-0 (H1.0 linker histone)
- IKZF1 (IKAROS family zinc finger 1)
- IL1B (interleukin 1 beta)
- INPP5A (inositol polyphosphate-5-phosphatase A)
- JADE2 (jade family PHD finger 2)
- KLF4 (KLF transcription factor 4)
- LBR (lamin B receptor)
- LCN2 (lipocalin 2)
- LEF1 (lymphoid enhancer binding factor 1)
- LYZ (lysozyme)
- MAT2A (methionine adenosyltransferase 2A)
- MNDA (myeloid cell nuclear differentiation antigen)
- MS4A6A (membrane spanning 4-domains A6A)
- PCP4 (Purkinje cell protein 4)
- PLAUR (plasminogen activator, urokinase receptor)
- PLK2 (polo like kinase 2)
- RAB11FIP2 (RAB11 family interacting protein 2)
- RGS1 (regulator of G protein signaling 1)
- RGS2 (regulator of G protein signaling 2)
- RHOB (ras homolog family member B)
- RPS11 (ribosomal protein S11)
- S100A8 (S100 calcium binding protein A8)
- S100A9 (S100 calcium binding protein A9)
- SERPINA1 (serpin family A member 1)
- SERPINE1 (serpin family E member 1)
- SMURF2 (SMAD specific E3 ubiquitin protein ligase 2)
- TBP (TATA-box binding protein)
- TMEM158 (transmembrane protein 158)
- TMEM176B (transmembrane protein 176B)
- TSC22D1 (TSC22 domain family member 1)
- TYROBP (transmembrane immune signaling adaptor TYROBP)
- USP6NL (USP6 N-terminal like)
- VAV3 (vav guanine nucleotide exchange factor 3)
- YAP1 (Yes1 associated transcriptional regulator)
- ZNF451 (zinc finger protein 451)
